Organism: Homo sapiens
Source: Harmonizome dataset LINCS L1000 CMAP Signatures of Differentially Expressed Genes for Small Molecules
Set type: small molecule perturbation
Association: gene-small molecule associations by differential expression of gene following small molecule perturbation
Measurement: gene expression by L1000 assay

Increased expression (42):
- MAPKAPK5 (MAPK activated protein kinase 5)
- RFX5 (regulatory factor X5)
- NQO1 (NAD(P)H quinone dehydrogenase 1)
- SOX9 (SRY-box transcription factor 9)
- PRKCA (protein kinase C alpha)
- CSGALNACT1 (chondroitin sulfate N-acetylgalactosaminyltransferase 1)
- BAG3 (BAG cochaperone 3)
- PDLIM5 (PDZ and LIM domain 5)
- NUPR1 (nuclear protein 1, transcriptional regulator)
- LEF1 (lymphoid enhancer binding factor 1)
- MCL1 (MCL1 apoptosis regulator, BCL2 family member)
- SCGB2A2 (secretoglobin family 2A member 2)
- WIPF2 (WAS/WASL interacting protein family member 2)
- KRT7 (keratin 7)
- HMOX1 (heme oxygenase 1)
- HERPUD1 (homocysteine inducible ER protein with ubiquitin like domain 1)
- CYBA (cytochrome b-245 alpha chain)
- FOXO4 (forkhead box O4)
- SQSTM1 (sequestosome 1)
- ATP6V1D (ATPase H+ transporting V1 subunit D)
- REEP5 (receptor accessory protein 5)
- 1060P11.3
- PLOD2 (procollagen-lysine,2-oxoglutarate 5-dioxygenase 2)
- DUSP14 (dual specificity phosphatase 14)
- GSAP (gamma-secretase activating protein)
- SPAG4 (sperm associated antigen 4)
- MSX1 (msh homeobox 1)
- KDM3A (lysine demethylase 3A)
- SNX11 (sorting nexin 11)
- LTF (lactotransferrin)
- TXNL4B (thioredoxin like 4B)
- MT1M (metallothionein 1M)
- GOLM1 (golgi membrane protein 1)
- MAFB (MAF bZIP transcription factor B)
- CDKN1A (cyclin dependent kinase inhibitor 1A)
- ANKRD12 (ankyrin repeat domain 12)
- SERPINA3 (serpin family A member 3)
- SLC7A11 (solute carrier family 7 member 11)
- TRAPPC3 (trafficking protein particle complex subunit 3)
- DDIT4 (DNA damage inducible transcript 4)
- YTHDF1 (YTH N6-methyladenosine RNA binding protein F1)
- KYNU (kynureninase)

Decreased expression (60):
SPARCL1, FHL1, MYO1B, IGL, DCLK1, FABP5, BCL11A, PXDN, SCNN1A, CDH1, PCP4, ADH1B, HPGD, TFPI2, KLF5, SOX4, TRIM2, HNRNPA0, CCDC86, ESRP1, AZGP1, MATN2, MPZL2, CIRBP, PLAGL1,
RGS5, TCF4, ETS2, NPEPL1, DUSP6, EPCAM, MSMB, SLC39A6, GPM6B, CSTA, IFITM1, TSPAN7, GLUL, PYCARD, DHCR24, UBE3C, C6orf62, HES1, TSPAN12, MME, TUBA1A, NR2F2, ZDHHC11, CDKN1B, LRRC17,
KRT19, FXYD6, G0S2, ACTG2, MAT2A, SORL1, ARMCX1, CYB5A, PPP1R3C, CD24

Set: BRD-K98548675_-666_HEPG2_6.0_h_10.0_um
